# decitabine-920

Organism: Homo sapiens
Source: Harmonizome dataset CMAP Signatures of Differentially Expressed Genes for Small Molecules
Set type: small molecule perturbation
Association: gene-small molecule associations by differential expression of gene following small molecule perturbation
Measurement: gene expression by microarray

Increased expression (100):
- AGXT (alanine--glyoxylate aminotransferase)
- ANKRD36 (ankyrin repeat domain 36)
- APAF1 (apoptotic peptidase activating factor 1)
- APOE (apolipoprotein E)
- APOM (apolipoprotein M)
- ARHGEF2 (Rho/Rac guanine nucleotide exchange factor 2)
- ARMCX4 (armadillo repeat containing X-linked 4)
- ATRX (ATRX chromatin remodeler)
- BTN3A3 (butyrophilin subfamily 3 member A3)
- C9orf40 (chromosome 9 open reading frame 40)
- CBX8 (chromobox 8)
- CCP110 (centriolar coiled-coil protein 110)
- CFLAR (CASP8 and FADD like apoptosis regulator)
- CLEC10A (C-type lectin domain containing 10A)
- COL3A1 (collagen type III alpha 1 chain)
- COMP (cartilage oligomeric matrix protein)
- CPPED1 (calcineurin like phosphoesterase domain containing 1)
- CSHL1 (chorionic somatomammotropin hormone like 1)
- CSRP3 (cysteine and glycine rich protein 3)
- CTSZ (cathepsin Z)
- EGR1 (early growth response 1)
- EIF5A2 (eukaryotic translation initiation factor 5A2)
- EPHB2 (EPH receptor B2)
- ERP44 (endoplasmic reticulum protein 44)
- ESR1 (estrogen receptor 1)
- FCER1A (Fc epsilon receptor Ia)
- FGF23 (fibroblast growth factor 23)
- FILIP1L (filamin A interacting protein 1 like)
- FLJ21369
- GLUD2 (glutamate dehydrogenase 2)
- GREB1L (GREB1 like retinoic acid receptor coactivator)
- GSPT1 (G1 to S phase transition 1)
- H3C3 (H3 clustered histone 3)
- H4C8 (H4 clustered histone 8)
- HFE (homeostatic iron regulator)
- HMGN5 (high mobility group nucleosome binding domain 5)
- HNRNPU (heterogeneous nuclear ribonucleoprotein U)
- HTR5A (5-hydroxytryptamine receptor 5A)
- HTR7 (5-hydroxytryptamine receptor 7)
- ID2 (inhibitor of DNA binding 2)
- IL12RB1 (interleukin 12 receptor subunit beta 1)
- INKA2 (inka box actin regulator 2)
- KCTD7 (potassium channel tetramerization domain containing 7)
- KPNA5 (karyopherin subunit alpha 5)
- KRT12 (keratin 12)
- L3MBTL1 (L3MBTL histone methyl-lysine binding protein 1)
- LRRC40 (leucine rich repeat containing 40)
- MAF (MAF bZIP transcription factor)
- MAP1A (microtubule associated protein 1A)
- MED25 (mediator complex subunit 25)
- NCSTN (nicastrin)
- NFIC (nuclear factor I C)
- NPPB (natriuretic peptide B)
- OAZ3 (ornithine decarboxylase antizyme 3)
- OR2F1 (olfactory receptor family 2 subfamily F member 1)
- OSGIN2 (oxidative stress induced growth inhibitor family member 2)
- POLR3G (RNA polymerase III subunit G)
- PPP2R5B (protein phosphatase 2 regulatory subunit B'beta)
- PRKD3 (protein kinase D3)
- PRR14L (proline rich 14 like)
- PSMB1 (proteasome 20S subunit beta 1)
- PTGER3 (prostaglandin E receptor 3)
- PTPN2 (protein tyrosine phosphatase non-receptor type 2)
- PVR (PVR cell adhesion molecule)
- RAB3IL1 (RAB3A interacting protein like 1)
- RNF19A (ring finger protein 19A, RBR E3 ubiquitin protein ligase)
- RNF6 (ring finger protein 6)
- RPLP2 (ribosomal protein lateral stalk subunit P2)
- RPS2 (ribosomal protein S2)
- RPS28 (ribosomal protein S28)
- RRAGB (Ras related GTP binding B)
- RRP12 (ribosomal RNA processing 12 homolog)
- RUFY2 (RUN and FYVE domain containing 2)
- SCAI (suppressor of cancer cell invasion)
- SCAMP1 (secretory carrier membrane protein 1)
- SCN2B (sodium voltage-gated channel beta subunit 2)
- SCUBE3 (signal peptide, CUB domain and EGF like domain containing 3)
- SDC2 (syndecan 2)
- SIGLEC15 (sialic acid binding Ig like lectin 15)
- SIX1 (SIX homeobox 1)
- SKP2 (S-phase kinase associated protein 2)
- SLC6A6 (solute carrier family 6 member 6)
- SOCS1 (suppressor of cytokine signaling 1)
- SRSF11 (serine and arginine rich splicing factor 11)
- ST3GAL6 (ST3 beta-galactoside alpha-2,3-sialyltransferase 6)
- STK17B (serine/threonine kinase 17b)
- STS (steroid sulfatase)
- TMPRSS4 (transmembrane serine protease 4)
- TNFAIP1 (TNF alpha induced protein 1)
- TREX1 (three prime repair exonuclease 1)
- TRIO (trio Rho guanine nucleotide exchange factor)
- TUBA3C (tubulin alpha 3c)
- UNC93A (unc-93 homolog A)
- UPF3A (UPF3A regulator of nonsense mediated mRNA decay)
- VAMP2 (vesicle associated membrane protein 2)
- VAV2 (vav guanine nucleotide exchange factor 2)
- WDR1 (WD repeat domain 1)
- ZBTB33 (zinc finger and BTB domain containing 33)
- ZNF223 (zinc finger protein 223)
- ZNF814 (zinc finger protein 814)

Decreased expression (96):
- ACSF2 (acyl-CoA synthetase family member 2)
- ADPRM (ADP-ribose/CDP-alcohol diphosphatase, manganese dependent)
- ANKRD40 (ankyrin repeat domain 40)
- ANPEP (alanyl aminopeptidase, membrane)
- ARHGDIB (Rho GDP dissociation inhibitor beta)
- ASPHD1 (aspartate beta-hydroxylase domain containing 1)
- B3GNT3 (UDP-GlcNAc:betaGal beta-1,3-N-acetylglucosaminyltransferase 3)
- BAHCC1 (BAH domain and coiled-coil containing 1)
- BBC3 (BCL2 binding component 3)
- BPHL (biphenyl hydrolase like)
- CCDC170 (coiled-coil domain containing 170)
- CCNO (cyclin O)
- CENPO (centromere protein O)
- CLASRP (CLK4 associating serine/arginine rich protein)
- CLSPN (claspin)
- CORT (cortistatin)
- DDX31 (DEAD-box helicase 31)
- DIP2A (DIP2 acetate--CoA ligase A)
- DMTN (dematin actin binding protein)
- DSCAM (DS cell adhesion molecule)
- DYNC2H1 (dynein cytoplasmic 2 heavy chain 1)
- EHHADH (enoyl-CoA hydratase and 3-hydroxyacyl CoA dehydrogenase)
- ETAA1 (ETAA1 activator of ATR kinase)
- FKBP10 (FKBP prolyl isomerase 10)
- FLJ22184
- FLT4 (fms related receptor tyrosine kinase 4)
- FUZ (fuzzy planar cell polarity protein)
- GMEB1 (glucocorticoid modulatory element binding protein 1)
- GTF2A1 (general transcription factor IIA subunit 1)
- GUSBP3 (GUSB pseudogene 3)
- HDAC5 (histone deacetylase 5)
- HYI (hydroxypyruvate isomerase (putative))
- IFT22 (intraflagellar transport 22)
- IGFBP2 (insulin like growth factor binding protein 2)
- ITGA2 (integrin subunit alpha 2)
- KIAA0319L (KIAA0319 like)
- LHFPL2 (LHFPL tetraspan subfamily member 2)
- LIME1 (Lck interacting transmembrane adaptor 1)
- LMNB2 (lamin B2)
- LOC730101 (uncharacterized LOC730101)
- LY6D (lymphocyte antigen 6 family member D)
- MACROH2A2 (macroH2A.2 histone)
- MAP7D1 (MAP7 domain containing 1)
- MAP9 (microtubule associated protein 9)
- MED15 (mediator complex subunit 15)
- NPIPB15 (nuclear pore complex interacting protein family member B15)
- NR1H2 (nuclear receptor subfamily 1 group H member 2)
- NR1H3 (nuclear receptor subfamily 1 group H member 3)
- OPA3 (outer mitochondrial membrane lipid metabolism regulator OPA3)
- OSGEPL1 (O-sialoglycoprotein endopeptidase like 1)
- PDZRN3 (PDZ domain containing ring finger 3)
- PGP (phosphoglycolate phosphatase)
- POLH (DNA polymerase eta)
- POLL (DNA polymerase lambda)
- PPP2R3B (protein phosphatase 2 regulatory subunit B''beta)
- PTPN9 (protein tyrosine phosphatase non-receptor type 9)
- RAB11FIP5 (RAB11 family interacting protein 5)
- RANBP17 (RAN binding protein 17)
- RBL1 (RB transcriptional corepressor like 1)
- RBM42 (RNA binding motif protein 42)
- RBM6 (RNA binding motif protein 6)
- REPS2 (RALBP1 associated Eps domain containing 2)
- RFTN1 (raftlin, lipid raft linker 1)
- RIGI (RNA sensor RIG-I)
- RNF43 (ring finger protein 43)
- RP2 (RP2 activator of ARL3 GTPase)
- RPS6KA4 (ribosomal protein S6 kinase A4)
- RSF1 (remodeling and spacing factor 1)
- SAMD9 (sterile alpha motif domain containing 9)
- SCGB2A2 (secretoglobin family 2A member 2)
- SERPINF1 (serpin family F member 1)
- SH2D4A (SH2 domain containing 4A)
- SLC12A6 (solute carrier family 12 member 6)
- SLC17A2 (solute carrier family 17 member 2)
- SLC20A2 (solute carrier family 20 member 2)
- SLC38A12 (solute carrier family 38 member 12)
- SLC41A3 (solute carrier family 41 member 3)
- SLC4A8 (solute carrier family 4 member 8)
- SNAPC2 (small nuclear RNA activating complex polypeptide 2)
- ST3GAL5 (ST3 beta-galactoside alpha-2,3-sialyltransferase 5)
- SUN2 (Sad1 and UNC84 domain containing 2)
- SYCP2 (synaptonemal complex protein 2)
- SYT17 (synaptotagmin 17)
- TAOK3 (TAO kinase 3)
- TMEM121 (transmembrane protein 121)
- TPCN1 (two pore segment channel 1)
- USP6NL (USP6 N-terminal like)
- VGF (VGF nerve growth factor inducible)
- WDR19 (WD repeat domain 19)
- XPNPEP3 (X-prolyl aminopeptidase 3)
- ZNF180 (zinc finger protein 180)
- ZNF34 (zinc finger protein 34)
- ZNF510 (zinc finger protein 510)
- ZNF74 (zinc finger protein 74)
- ZNF787 (zinc finger protein 787)
- ZNF85 (zinc finger protein 85)
